# CRCGN012_HEPG2_24H:E11

Organism: Homo sapiens
Source: Harmonizome dataset Carcinogenome Chemical Perturbation Carcinogenicity Signatures
Set type: small molecule perturbation
Association: gene-small molecule perturbation associations by differential expression of gene following small molecule perturbation
Measurement: gene expression by L1000 assay

kynurenic-acid 1.32 um perturbation at 24 h in HEPG2 (Carcinogenome)

Increased expression (26):
RPL39L, ST3GAL5, CARMIL1, ABCC5, ANO1, PRKCH, CEBPD, LPAR2, VGLL4, MYBL2, LCN2, INPP4B, PSMB8, PAF1, GNAI1, WDTC1, DNAJC9, IKZF1, FKBP9, MCM3, ZDHHC18, MXRA7, CHN1, ASCC3, DDR1,
KIF2C

Decreased expression (79):
- DHRS7 (dehydrogenase/reductase 7)
- FASTKD5 (FASTK mitochondrial RNA regulator 5)
- GDF15 (growth differentiation factor 15)
- SLC25A13 (solute carrier family 25 member 13)
- OXA1L (OXA1L mitochondrial inner membrane insertase)
- HYOU1 (hypoxia up-regulated 1)
- HERPUD1 (homocysteine inducible ER protein with ubiquitin like domain 1)
- EGF (epidermal growth factor)
- DNAJB2 (DnaJ heat shock protein family (Hsp40) member B2)
- UGDH (UDP-glucose 6-dehydrogenase)
- CCDC86 (coiled-coil domain containing 86)
- CNDP2 (carnosine dipeptidase 2)
- PEG10 (paternally expressed 10)
- FABP5 (fatty acid binding protein 5)
- ZMIZ1 (zinc finger MIZ-type containing 1)
- NUP85 (nucleoporin 85)
- SLC35F2 (solute carrier family 35 member F2)
- TXNL4B (thioredoxin like 4B)
- CD320 (CD320 molecule)
- ACLY (ATP citrate lyase)
- HMG20B (high mobility group 20B)
- SNX11 (sorting nexin 11)
- PDLIM1 (PDZ and LIM domain 1)
- TSEN2 (tRNA splicing endonuclease subunit 2)
- ERC2 (ELKS/RAB6-interacting/CAST family member 2)
- FBXL12 (F-box and leucine rich repeat protein 12)
- ZW10 (zw10 kinetochore protein)
- EAPP (E2F associated phosphoprotein)
- EXT1 (exostosin glycosyltransferase 1)
- DERA (deoxyribose-phosphate aldolase)
- MSANTD2 (Myb/SANT DNA binding domain containing 2)
- RPS5 (ribosomal protein S5)
- NUDT9 (nudix hydrolase 9)
- ALKBH1 (alkB homolog 1, histone H2A dioxygenase)
- ATF5 (activating transcription factor 5)
- ZNF280D (zinc finger protein 280D)
- SSBP2 (single stranded DNA binding protein 2)
- NVL (nuclear VCP like)
- GDPD5 (glycerophosphodiester phosphodiesterase domain containing 5)
- TIMM22 (translocase of inner mitochondrial membrane 22)
- MAPK13 (mitogen-activated protein kinase 13)
- MBOAT7 (membrane bound acylglycerophosphatidylinositol O-acyltransferase MBOAT7)
- POLE2 (DNA polymerase epsilon 2, accessory subunit)
- EIF5 (eukaryotic translation initiation factor 5)
- PBX3 (PBX homeobox 3)
- ZNF202 (zinc finger protein 202)
- PLS1 (plastin 1)
- METRN (meteorin, glial cell differentiation regulator)
- ADSL (adenylosuccinate lyase)
- HTR2B (5-hydroxytryptamine receptor 2B)
- UGT2A3 (UDP glucuronosyltransferase family 2 member A3)
- CDC25B (cell division cycle 25B)
- NGRN (neugrin, neurite outgrowth associated)
- ACSM1 (acyl-CoA synthetase medium chain family member 1)
- RTN1 (reticulon 1)
- TARBP1 (tRNA guanosine 2 -O-methyltransferase TARBP1)
- MAP2K5 (mitogen-activated protein kinase kinase 5)
- WDR7 (WD repeat domain 7)
- HOXA5 (homeobox A5)
- ATG2B (autophagy related 2B)
- HOXA2 (homeobox A2)
- COL4A5 (collagen type IV alpha 5 chain)
- DTWD1 (DTW motif tRNA-uridine aminocarboxypropyltransferase 1)
- UTP14A (UTP14A small subunit processome component)
- FIS1 (fission, mitochondrial 1)
- CD58 (CD58 molecule)
- TRPC6 (transient receptor potential cation channel subfamily C member 6)
- RNF167 (ring finger protein 167)
- MED17 (mediator complex subunit 17)
- PDZK1 (PDZ domain containing 1)
- KLHL9 (kelch like family member 9)
- IL26 (interleukin 26)
- YRDC (yrdC N6-threonylcarbamoyltransferase domain containing)
- USP3 (ubiquitin specific peptidase 3)
- KIF13A (kinesin family member 13A)
- SNCAIP (synuclein alpha interacting protein)
- ARMC7 (armadillo repeat containing 7)
- KCNS3 (potassium voltage-gated channel modifier subfamily S member 3)
- SESN1 (sestrin 1)
